Organism: Homo sapiens
Source: Enrichr library LINCS L1000 Chem Pert Consensus Sigs
Set type: genes differentially expressed after treatment with a drug or compound
Resource: https://maayanlab.cloud/sigcom-lincs/#/Download

Up-regulated or higher (246):
ABCA1, ABCA8, ABCB4, ABL1, ACLY, ADGRA3, ADI1, AGT, AK1, AKR1C1, AKR1C2, AKR1C3, ALDH1A1, ALDH3A1, ANPEP, ANXA1, APOA2, AQP1, AQP3, ARL4C, ARL5A, ARPC5L, ASNSD1, ASPM, ATAD2,
ATP10D, ATP2A2, ATP2B2, ATP6V0E2, ATXN7, AUTS2, AZGP1, BACH2, BAZ1A, BIN1, BNC2, BTK, CALML3, CAP2, CAPG, CBX1, CCDC81, CCN1, CCNE2, CD58, CDC20, CDH11, CDK5R1, CEP55, CHAC1,
CHD7, CHL1, CHRNA1, CLIC3, COL18A1, COL3A1, COL5A2, CPA3, CRISP3, CUEDC1, CXCL12, DCLRE1C, DDX3Y, DLX2, DNAJB1, DOK5, ECHDC2, EED, EFEMP1, EFNB2, EIF1AY, ENC1, ENDOG, FABP5, FBXW2,
FCER1A, FHOD3, FLG, FPGS, FZD2, FZD4, GALNT10, GALNT3, GATA6, GLUL, GNE, GNMT, HAS1, HAS2, HAT1, HNMT, HNRNPA3, HP, HPX, HSD17B6, HSPA5, HSPA6, HTRA1, IDH1, IFRD2,
IFT25, IGFBP4, IL1R1, IMP4, IMPA2, INPP5E, IRAK1, IRF4, KDM5D, KIF20A, KLF13, KLHDC8A, KLHL21, KLK11, KLK6, KRT15, KRT5, LAMC1, LASP1, LBP, LCN2, LRP2, LRP8, LTF, LY6D,
LYPLA1, MARCKS, MAT2A, MCFD2, MDFIC, MED1, MED17, MMADHC, MRPS2, MSANTD2, NAV3, NDUFS1, NFATC3, NGRN, NPRL2, NQO2, NRP1, NT5DC2, NUP210, NUP62, OBSL1, ODC1, PBX3, PERP, PFN2,
PIGB, PIMREG, PKIA, PLAU, PLK1, PLSCR1, PLXNA1, POR, PPL, PPP2R5E, PRP4K, PRRC2B, PSMB8, PSMD14, PSMD5, PSRC1, PTER, RAB14, RBP4, RGL2, RHOBTB3, RND3, ROCK2, RPS4Y1, RTN4,
RXRA, S100A2, S100A6, S100A7, SCGB2A2, SEC16A, SERPINB2, SERPINB3, SERPIND1, SERPINE2, SGK1, SH3BP4, SLC25A46, SLC26A2, SLC2A10, SLC2A4RG, SLC35D1, SLC4A4, SMYD2, SNED1, SNTB1, SNX7, SPATS2L, SPIN1, SPR,
SPRR1B, SPRR2B, ST6GAL1, STAT6, STATH, STEAP3, SUMO3, SVIL, SYNGR3, SYNJ2, TACSTD2, TAGLN, TCN1, TFF3, TGFBI, TGFBR2, THAP11, THBS1, TM4SF1, TMEM14A, TMEM14B, TMEM185B, TMEM267, TNC, TNFRSF11B,
TOR1A, TOR1AIP1, TPM4, TRIM22, TRIM29, TTN, TUBB2A, TUBB3, TUBB4B, TXNDC9, UBAC1, UBE2E3, VOPP1, WWTR1, XPO1, YME1L1, ZC3HAV1, ZFP36L2, ZNF264, ZNF586, ZSCAN18

Down-regulated or lower (245):
ABCA3, ABCG1, ABCG2, ACOT9, ADAMDEC1, ADGRG2, ADIRF, AKAP12, AKAP8L, ANK3, AP1M2, ARG2, ARHGAP29, ASPN, ATP1A2, ATP1B3, ATP2B1, ATP5IF1, AVPI1, AXL, BCL2A1, BEX1, BHLHE41, BIRC2, BTG2,
C1QA, C3AR1, CA9, CASP10, CCL5, CD14, CD163, CD40, CD52, CD55, CD81, CDH17, CDH3, CHMP4A, CHP1, CHP2, CLDN4, CLDN7, CLGN, CNIH4, CPE, CPT1A, CREBL2, CRIPT, CTSS,
CXADR, CXCL10, CXCL11, CXCL13, CYBB, CYFIP2, DACH1, DDIT4, DEGS1, DKK3, DNAJC12, DNM3, DRAM1, DUSP5, EDNRA, EGFL6, EHD2, EIF2S3, ELF3, ENO2, ENTPD1, EPCAM, ETNK1, FA2H, FADS2,
FAR2, FBN2, FDFT1, FGFR1, FIS1, FOXF1, FTH1, FTO, FUT8, FXYD2, GCH1, GMFB, GMFG, GNPTAB, GPRC5A, GPRC5B, GRB7, GUK1, HECA, HEY2, HMGCS1, HSD17B12, HSPA13, IDO1, IFI27,
IFI30, IFITM1, IL13RA2, IL17RB, IL32, INSR, IRS2, ISG20, ITGAM, ITM2C, KCNJ2, KCNK3, KDM5B, KDM6A, KLF5, KRT8, LAMA5, LDOC1, LGALS2, LRP4, LTA4H, LXN, MAFF, MAGEB2, MAOB,
MAP7, MATN2, MBNL2, MDK, MFGE8, MLF1, MME, MNAT1, MOXD1, MSMO1, MTMR11, MTUS1, MXRA7, MYO6, NANOG, NBEA, NDUFS6, NEFM, NELL2, NOSIP, NPTX2, NR3C1, NRN1, NSG1, NUPR1,
NVL, OAS3, OGDH, OLFM4, P2RY14, PAM, PAQR3, PCCA, PCP4, PCSK1N, PDE4D, PDZD2, PEG3, PFKFB3, PHF21A, PIM2, PLA2G4A, PLEK, PLGRKT, PLIN2, PNMA8A, POLD4, POU2AF1, PRKACB, PRKAR2B,
PRKCB, PRKCH, PRUNE2, PXMP2, QPCT, RAB40B, RABAC1, RAP1GAP2, RBM34, RBM47, REG1A, RETREG1, RGS1, RGS10, RGS5, RNF10, ROBO1, RPL36AL, RRAS, SAT1, SCG3, SCG5, SCNN1A, SEC61G, SEC62,
SEL1L3, SEMA6A, SERINC3, SERPINA1, SERPINB9, SHTN1, SI, SLC12A2, SLC39A8, SLC7A7, SNX10, SPINT2, SPON1, SRD5A1, SSR3, STK10, STK26, STN1, SYT1, TBX3, TBXAS1, TCEAL2, TFDP2, TFRC, THAP10,
TLR2, TM4SF20, TM4SF4, TMEM255A, TMEM45A, TMT1A, TNFRSF17, TPD52, TRAPPC6A, TRIM2, TSC22D1, TSPAN13, TSPAN7, TUBB2B, TXNIP, UFM1, VNN1, VSIG4, WBP2, ZMYND8

Gene list: SR-95639A
